Organism: Homo sapiens
Source: Enrichr library RNAseq Automatic GEO Signatures Human
Set type: genes differentially expressed between conditions of a GEO RNA-seq study

Up-regulated or higher (250):
TACC1, CTDSP2, NCOA3, ABCA4, MEAK7, MAGED2, GALNT10, QSOX1, LRP2, TBX3, SHROOM3, ELF3, H2AC6, TMEM116, TRAK2, TPCN1, SPTSSB, ATP6V1H, LRP1, TMPRSS2, KHNYN, KCNJ13, ENC1, KDM6A, CAPN2,
GPNMB, PRSS8, TSPYL2, HILPDA, STON1, PLK2, SLC5A3, RNF144B, UBE2H, LATS2, RAB17, YPEL2, NAMPT, GNS, NUPR1, SDSL, ARHGAP29, S1PR3, HLA-E, MAGED4, RTL5, TNFSF15, TSC22D1, S100A10, SMG8,
SEC14L1, UNC13D, PLCD4, OGA, PLA2G4C, QPRT, SLC43A2, BRI3, WASHC2C, TMC5, FTL, NATD1, ARRDC3, STAT3, NDRG1, CTNND1, GPRC5A, TBC1D9, BTG1, FOLH1, PREPL, ABHD4, NHSL3, HEXIM1, TBX2,
TSC22D3, EMP1, GARRE1, ACSL1, BCL2L1, ZNF433, ATP6V1C1, MAFG, ARHGAP12, ARID5B, PPFIBP2, ATP2B1, KLHL24, FBXL3, GPCPD1, CX3CL1, INPP5J, DRAM1, NUDT4, CDH3, PBXIP1, COL6A1, SLC3A2, DHX40, DUSP16,
TRIM2, SNX25, MYO1B, YPEL5, PLEKHF1, OTUD1, SLU7, ZNF763, ATP1B1, XPO1, PAWR, ZNF627, ZDHHC7, PLS1, MAPK1IP1L, SECISBP2L, AMOTL2, CCDC6, LAMB2, BCL3, BCAS1, TP53INP1, RAB9A, VAV3, CHMP1B,
GABARAPL1, GRB7, LGALS8, TBC1D15, INSIG2, ODC1, CNNM1, AJUBA, CFL2, ACSF2, PNRC1, SPACA6, TP53INP2, NEK6, CEMIP2, SLC38A2, CCNG2, ZSWIM4, C14orf132, ANXA3, DUSP3, SLC7A8, PDE5A, PRR15, SYTL2,
TRERF1, EHF, NEDD4L, SLC16A9, ZFP36L1, DUSP1, SULF2, TAB3, AHNAK, MAP1LC3A, ZNF217, PGM2L1, NBPF10, ALCAM, NGFR, SCNN1A, EEPD1, FLCN, SERINC3, BCAR3, ZBTB10, MAGED4B, MARCKS, CDK19, ZNF441,
SLIT1, FAM107B, SLC52A3, FZD8, SNRPN, TUFT1, AP000769.1, FRMD6, MDK, ZBTB20, COL1A1, HBP1, TMEM45B, LIPH, CITED2, CHD2, SAT1, CALCOCO1, CTSL, DAZAP2, NFKBIA, NPC2, ZNF44, SERTAD3, TPP1,
DENND11, MNMIP1, PPARGC1A, SLITRK6, MBNL2, PSCA, APP, ZNF844, ADIRF, CCNDBP1, GLUL, GRN, RRAGD, ZFP36L2, SLC12A2, TSC22D4, LITAF, RAB27B, PPP1R15A, BTG2, GSN, EPAS1, MMP24OS, TCP11L2, SHISA2,
NEU1, FBXO2, VMP1, GPER1, PCTP, KIAA1217, PRDM4, LRRC8D, POLR2H, SDCBP, RAB29, ACSL3, CLDN12, CREBRF, AKAP9, WASHC2A, VTCN1, APAF1, PCLO, CAB39L, ANKRD13A, NBPF14, UAP1L1, TAOK3, EPPK1

Down-regulated or lower (250):
SCARB1, UQCC2, PLEKHH1, PITPNM2, CARD19, SLC7A5, MAN1A1, UBQLN4, LSM4, ONECUT2, MCM4, PTGES2, TONSL, IGFBP4, DDIAS, MAP4K2, MYBL1, PGP, PSAT1, CDC45, NSD2, RPS2P5, CTPS1, RBM3, TK1,
BRI3BP, NOS1AP, PAQR4, G6PD, TFF1, MYO19, CISH, ASCL2, CBX5, HAGHL, CDT1, MCM5, PAXX, CTSD, POLQ, PTP4A2, KRT15, GSE1, IRS1, XRCC2, VARS1, RAN, PPM1K, HNRNPAB, ZNF367,
DNAJC10, MYC, CCDC85B, TUBG1, RARA, HYOU1, AKAP1, LAPTM4B, THSD4, PCNA, SIAH2, NETO2, UBL3, CCT5, RAPGEFL1, TCN1, DNMT1, HSPA8, WDHD1, PGAM5, TSKU, RPL8, PYCR1, SYT12, MCM6,
NOLC1, TNC, LARP1, PPRC1, TFRC, RANBP1, MCM2, SDK2, PIGW, EIF5A, MEGF9, TCOF1, MAZ, GTF3A, PDLIM3, NME1, ATP5MC1, PCDH19, NUP210, NHERF1, EEF1B2, KPNB1, FGFRL1, OLFM1, FEN1,
ITPK1, LRP8, TFF3, HK2, TTF2, PRKDC, REEP1, TTL, IGF1R, SUSD3, GRIK3, SRM, DKC1, CDCA5, POLA2, UBE2T, PDCD6, NME2, SLC22A5, CELSR1, C6orf141, E2F1, ASF1B, IPO4, RUNX1,
FADS1, KLF16, TPD52L1, OXCT1, PCCB, TTC7A, LMX1B, PODXL, TYMS, MYB, GART, TIMELESS, MCM3, ANO1, TTC39A, NCAPD3, AP1B1, APLP1, CDCA7, C1orf226, THBS1, ANAPC7, DHRS2, DHTKD1, STC2,
LRRC59, FGFR4, EIF4A1, POLD2, LARGE1, WDR76, DTL, RET, C19orf48P, PGR, COPG2, MTHFD2, WDR62, ETNK2, CT62, PALLD, THAP12, ELOVL6, MSH6, ACOT7, SNRPA, FMN1, UHRF1, TRIP13, SLC2A1,
EME1, ZNF703, TUBA1B, DDX21, MAT1A, CRAT, PPP1R14B, BMP7, RPS2, ACACA, DUT, NAA10, TCF19, MCM7, PREX1, ALDH3B2, MPPED2, TMEM229B, EEF1A2, FARSB, LPCAT1, EGLN2, RPL10A, XRCC3, MYBL2,
SEMA5A, IPO5, GREB1, CNDP2, CDC6, ATAD2, PGD, FAM111B, EPS15L1, ATAD3A, MCM10, RELT, SLC6A14, CDC25A, PITPNC1, TRAP1, ELAPOR1, ELOVL5, C5AR2, MARS1, PKMYT1, LMNB2, PPAT, ZWINT, PTDSS1,
PAICS, SLC7A1, MTHFD1, PTGES, RRM2, LMNB1, CENPU, SLC25A39, CNIH2, HMGB1, RPL12, CLSPN, ZMIZ1, IARS1, SSR3, ICMT, TEX14, SLC25A5, FOSL2, UCK2, RAB30, KPNA2, AFF3, WNK2, SLC25A10

Set: Alpha Xpo1 Prevent Remodel GSE112883 3
Study: GSE112883
